# CRCGN017_MCF10A.WT.HP_24H:E16

Organism: Homo sapiens
Source: Harmonizome dataset Carcinogenome Chemical Perturbation Carcinogenicity Signatures
Set type: small molecule perturbation
Association: gene-small molecule perturbation associations by differential expression of gene following small molecule perturbation
Measurement: gene expression by L1000 assay

tetrakis(hydroxymethyl)phos-phonium chloride 101.47 um perturbation at 24 h in MCF10A.WT.HP (Carcinogenome)

Increased expression (417):
NUCB2, MLLT11, TXNRD1, LRP10, GLRX, POLD4, HBB, HBA1, SQSTM1, ABHD4, CDPF1, ADGRE5, KLHL21, WFS1, RAP1GAP, MVP, SLC35B1, TNIP1, SLC1A4, SPAG4, NFKBIE, DHRS7, HMOX1, CNRIP1, FOXO4,
TINF2, PSMD2, SLC67A1, CRELD2, MANF, CLTC, TM9SF2, CXCL2, RPN1, FHL2, LOXL1, CDIPT, PGRMC1, IGF2BP2, TM9SF3, CYB5R1, TMEM50A, HYOU1, IGHMBP2, LOC114841035, PTGS2, VAT1, MAFG, TRIM16, DUSP14,
P4HA2, AFTPH, DYNLT3, TJP1, AP1G1, TMEM59, SRP14, MYH9, TERF2IP, ATP1B1, PRSS8, DNAJC3, ZC3H12A, GPX2, SLC35A3, GFPT1, CDK2AP2, PIGT, SMAD3, CTSA, GNAI2, CALCOCO1, EMC3, ST6GALNAC2, VPS52,
SMIM40, AGR2, YPEL5, APOD, ARHGEF2, GCNT3, GABARAPL1, TUFT1, DES, LAPTM4A, STAP2, CTSL, SDC4, NFE2L1, UBE2H, MCUR1, KEAP1, LMTK1, WDTC1, DNAJB2, ATP9A, PLA2G15, TMEM127, MINDY1, RELB,
SEL1L3, MAP1LC3B, BABAM2, ZMAT3, BCL2L2, TSG101, COQ8A, ABLIM3, STX4, NCSTN, SPATA2L, CANT1, RBKS, IRS1, SYNE2, PGPEP1, AHNAK2, SARAF, DGKD, SMIM10L1, EPHA2, STIM1, ABCC1, WIPI1, CTF1,
STXBP1, PLPP2, LCMT1, AKR1C3, F3, UCHL1, RIOK3, CD55, MGLL, HECTD3, DSG2, TICAM1, SLC2A1, CHRNB1, CSNK1A1, SCRN1, PHLDA3, SERINC3, PDGFD, TMEM94, STN1, ITPKC, CEMIP2, MNT, ZBTB22,
EMC7, SEMA3B, PIK3IP1, SERPINB7, TMEM41B, SPSB1, CTSW, HERC6, CRELD1, PPP2R5B, ADH7, HSPB8, GPSM3, FYN, EPB41L4B, OPTN, ATOSB, AKR1C1, IKBKE, UGT2B17, KIZ, HELZ, ARHGEF28, AHNAK, DUSP4,
EHD1, NR3C1, ERMP1, PANX1, MAP1B, H2BC21, PPP1R11, FLRT2, MUC13, ABCG1, NFKB1, DERL2, TMEM40, WIF1, SAA2, ATP1B3, SERPINB8, ACYP2, CLN3, CCPG1, ARID5A, DDA1, ARHGEF5, KIF3C, EPHX1,
BCL2L13, TIMP2, ABCB6, UBE2A, KIF13B, LGALS8, HSPB7, ILK, TNF, DCTN1, AGBL5, ELMO2, PKP1, BECN1, XK, TP53I3, H2BC12, EI24, BDKRB2, APH1B, DOK7, AGPS, SEC61A1, PYGB, MXRA7,
CNN1, LMNA, RHBDF2, MISP, SLC25A20, CCND3, PERP, UBE2V1, SIL1, SFXN3, HDLBP, SNX15, IRGQ, ERO1A, IDS, PTTG1IP, TMEM134, WBP1L, TALDO1, PHKB, OS9, CYB5R3, ERN2, STC1, PHF21A,
METRN, JUP, ELL2, MMAB, SH3BGRL, TCEA2, TMCO1, MFSD1, EPB41L1, EFNB1, SQOR, ADAMTS1, ARHGAP17, TSPAN8, FAM114A1, PCBP3, DSTN, ADAP1, IST1, TMBIM1, ADAM17, EIF4G3, ZNF536, CHMP4B, CYP11B2,
FSTL3, NFKBIA, TBC1D22A, ATP2A2, BCAS4, ABCA8, ENO2, CES1, DYNC1LI2, INF2, CHMP1B, SCPEP1, F11R, KRT16, RNF122, POC1B-GALNT4, COPG1, SLC12A2, RAB8A, IQCC, STX5, KDM6B, SLC9A1, CTSV, TMEM43,
EBI3, MAPK3, OSTM1, SLC50A1, ATP5F1E, PTPN1, LPAR2, BIRC3, ORMDL2, MKNK1, GCLC, EIF3G, PLCB4, RAB11FIP1, CLIP4, RBM15B, MAFF, JAG1, RABEP2, MARK4, ALG12, ALDH3A1, UFM1, NUPR1, CES2,
SKIC2, DUSP8, DBNDD2, KRT6B, ARMCX3, DDX27, CNKSR3, RAB5B, EIF4A2, SFRP5, ENAH, SYNC, JARID2, PTHLH, SLC36A1, SLCO3A1, CST4, PLK3, IGF2R, TXNDC15, ESYT1, RHBDF1, CPT1A, PCSK7, ELAVL3,
STXBP2, SPRR1B, FOLR2, BCORL1, TMEM248, DHRS1, ATP6V0E1, BLVRB, PI3, FOSL2, RPN2, ZCCHC24, KRT6A, EDN1, RAB8B, RAB5IF, PLA2G4C, AQP5, DENND4A, GNAZ, TM4SF1, KLC1, RAB1A, SPCS2, LGALS9C,
H2AC6, PABPC3, FBN2, GPC1, KLRC4-KLRK1, PDLIM1, ATG4A, APOL2, GASK1B, MAGED2, CYP4F11, CAMTA2, ACTC1, INSR, HGSNAT, NQO1, FAT4, RETREG1, NIT1, WDR26, CCDC92, FKBP6, B3GALT4, GDAP1L1, PRB2,
DDRGK1, ALDH3B1, RETREG2, LIF, PIGV, PDIA6, DSG3, EFCAB14, TIMM10B, POPDC3, ZFAND3, FBXO2, BLCAP, TMED7, INPPL1, NRIP2, TMEM184B

Decreased expression (610):
CDC20, PSRC1, UBE2C, CCNB2, KIF20A, PLK1, TRAP1, CCNA2, EZH2, POLE2, DCK, KIF14, MYBL2, C1QBP, CDK1, MRPS2, CDC45, CDCA8, TOP2A, PCNA, FBXO5, CD320, AURKB, MAD2L1, BIRC5,
ERCC6L, KIF11, STMN1, LBR, ASPM, SUV39H1, CENPA, EXO1, MCM6, KIF15, DEPDC1, YKT6, ABHD10, HJURP, MCM10, NCAPH, CDT1, TTK, ASF1B, SPC25, KIF23, NUP85, SKA1, ACOT9, GINS2,
SCYL3, PBK, POLD1, HMMR, RFC3, NEK2, LSM6, TROAP, ARID4B, TRIP13, KIF4A, DBF4, VRK1, CDC6, OIP5, SPAG5, MCM5, TMPO, HADH, NUSAP1, CHAF1B, CCNF, PARP2, PDSS1, KIF18A,
CCNB1, CEP55, CDK4, SPDL1, FIRRM, KIF18B, PRC1, FOXM1, ATAD2, DLGAP5, SLC5A6, MRPL19, PTCD3, MCM7, ACOD1, FABP5, RACGAP1, SMC1A, PSMG1, LOC124905557, DNM1, SLC35F2, NUP93, AURKA, RFWD3,
ENTR1, MKI67, HMGB2, MCMBP, SLC27A5, NCAPG2, PARPBP, HSPD1, BORA, GINS1, CDCA3, TK1, SLC25A10, MCM3, CYCS, NUP205, CHEK1, PIMREG, UNG, CENPN, YEATS4, ZMYM1, CDC25C, LMNB1, BOLA1,
TIPIN, POLA1, PLK4, SNRPA, PUS1, THOP1, TRAPPC3, PAXIP1, SMNDC1, POLA2, PRPF4, CDK2, DSN1, HAUS7, FXN, CASP8AP2, NCAPD2, NCAPD3, CHRNA5, DONSON, TPX2, ZDHHC6, NEIL3, RUVBL1, UBE2S,
UBR7, POLE3, MPHOSPH9, PMS1, DTYMK, CETN3, CBX3, RPIA, RFC5, NOC2L, BRCA1, CKS2, CKS1B, MTHFD1, FEN1, DSCC1, UCHL5, NUP107, CENPE, KNTC1, LSM5, SHCBP1, TBP, DTL, FANCI,
E2F8, CPAP, MRTO4, ZWILCH, ACYP1, RMI1, DNA2, KIF22, SUMF2, OSGEPL1, RABEPK, SETMAR, MCM4, GTPBP6, POLE, UXT, RPA3, TACC3, REXO4, MRPL16, KIF20B, RFC2, DHFR, BUB1, ORC6,
BACE2, TRMT5, UBAC1, NCAPG, TFAM, LANCL2, MRM3, DNMT1, MED17, EXOSC8, IDH3A, TRAIP, EBNA1BP2, NLE1, PSME2, TEDC2, ZNF143, NUP43, DPM2, MLST8, NUP37, NTAQ1, DNAJC9, TBPL1, GTSE1,
GARRE1, POLM, BRIX1, BCS1L, PMPCA, IMPA1, MNAT1, BZW2, NEK4, GINS3, CDC25A, RBL1, DCXR, NAA10, RSBN1, SELL, CYP46A1, WASHC4, SLC37A4, APPL1, TFB2M, FBXO17, APOO, SUZ12, FAM216A,
SNRPA1, ZNF22, POLR2D, DDX39A, GCN1, AK8, MIS18A, PAICS, ACAA1, NIPSNAP2, NIF3L1, CENPI, GGCT, WDHD1, CENPX, SNRPE, HELLS, GEMIN2, AUNIP, GPS1, SDHB, SNRPD2, ILF2, SDHAF3, SMC4,
DUT, URGCP, NDC1, SNRPB, THUMPD2, SARS2, NELFB, MAT2B, HMGN2, BOP1, ZBTB32, ARHGAP11A, TMEM131L, NUDT1, CKAP2, DCP2, CCDC59, ABCE1, FASTKD3, CRLF3, RAD51AP1, KANSL1, TEFM, MORC3, INTS15,
RNF38, PCF11, FBXO21, PPP1R26, TIMM23, CENPF, PSMB9, NT5DC2, CLEC7A, SRMS, HLA-DRB4, RPL39L, BUB1B, ERAL1, ZNF83, AP2S1, RXYLT1, GAR1, MCM9, OXSM, GPHN, IMP4, CCNE2, USP39, USP1,
ZWINT, TMEM38B, NOL11, ZNF107, TUBA3C, IGLL1, DPYD, MTPAP, NUP42, PPP1R8, RBM14-RBM4, POLD2, MAK16, CDCA4, LILRA6, OBI1, MGA, HNRNPA2B1, CDKN3, NPM3, NOP16, GTF2A2, RANGAP1, CDC7, TIMM44,
TIMELESS, TCOF1, TIPRL, PAM16, RRM2, RRP9, RAB33B, MRPL12, HNRNPF, POLK, TMEM177, ISOC1, TRMT11, GALE, FASTKD4, BATF3, ASDURF, YRDC, SPOUT1, RAD21, ADISSP, TLCD3A, TMEM109, NASP, COASY,
WDR76, ATAD5, TP53RK, CAND1, TAF5, ATG3, FAM111A, SF3A3, MRPL44, INCENP, AHCTF1, ENPP2, CENPC, NRF1, KANSL2, COQ3, AIFM1, PYCR3, CORO1A, TTF1, AARS1, AAAS, NTHL1, TWNK, PSMC3IP,
ASB9, SEPHS1, CUL1, NARS2, TEX30, PEPD, TSFM, SLC1A3, CEP76, MCAT, PUDP, MCRS1, UBA1, TFPT, KCTD12, RNPS1, ANAPC1, SLC17A9, OXCT1, TDP1, NME1, EPCIP, EXOSC9, TUBA3E, CHAF1A,
NOLC1, COG2, GEMIN4, GPN3, NSMCE4A, COQ4, HAT1, LILRA2, WRAP53, PA2G4, RIC8B, CNOT3, IGFLR1, PRR5, MRPS34, GTPBP8, POP7, RCC1L, AHSA1, MRPL37, CACYBP, SNRPG, ATF5, ITGB3BP, NFYB,
LYSET, BARD1, CPOX, RAD54B, MAPKAPK5, GCA, PTGES3, EIF4E, FRAT2, CCT6A, PRPS1L1, NPIPB6, TRMT13, RBBP8, LSM2, CCT2, PCP4, TRIM28, ANP32E, PUF60, RUVBL2, PRDX4, DDX54, SKIC8, PALS2,
UTP18, ACY1, MRPL58, H2AX, ANKRD49, NDC80, HSPE1, PRPF31, ZNF200, ACTR6, FAAP100, PCLAF, AKT1, PRRX1, COA1, FAH, EMC8, AHCY, NUBP2, MTERF3, STIL, RAD51, PARVB, DCLRE1B, ALKBH1,
KHK, MAGEB2, FANCG, ARHGDIA, PAK1IP1, THAP11, PRPF39, SERPINF2, WDR74, PRMT1, SNRNP40, TMEM267, PYDC1, KIAA0586, FTCD, HAAO, ZNF518A, POLDIP2, BPHL, HMGB1, LUM, AGMAT, GRSF1, SURF2, LRRC15,
SIVA1, PAXBP1, NOC3L, CRY1, MAGEC2, EXOSC2, PPIH, UBA3, WRAP73, DDX56, POLR1F, DNAAF2, MRPL42, ZNF146, MDC1, GCSH, CENPU, APOBEC3A_B, SLC27A3, TDG, SF3B3, UTP20, DNM1L, CLEC4A, CTSH,
MAP3K4, PPID, ECT2, BTBD2, RLIG1, PSIP1, ZNF217, RIOX2, MRPS15, CD58, NOAZFP, AGK, PSMD5, PTTG1, DKC1, XPNPEP3, CCR7, CSK, CYP4A11, WDR43, XPO1, INTS12, MMS19, TRA2B, NSD2,
HDAC2, LIME1, ITGAE, AVL9, ANKRD10, PAQR6, UTP6, SLC25A40, MSH2, PFAS, MYG1, NUP160, CBLL1, SMPD4, PAFAH1B3, RAB23, NXT1, LAS1L, PSMB8, SLC2A4RG, EGR1, GMNN, DCPS, CCT7, WDR82,
PPRC1, GNB1L, NDUFB6, CS, TIA1, FUS, KIFBP, GEMIN6, COTL1, PRMT3
